# Isp Cd28 Stimulated Immunocult GSE151080 1

Organism: Homo sapiens
Source: Enrichr library RNAseq Automatic GEO Signatures Human
Set type: genes differentially expressed between conditions of a GEO RNA-seq study

Up-regulated or higher (250):
FAM50A, HIPK2, MRPL16, FGR, TMEM109, CENPK, B3GALT6, COX6C, NOP10, DDX39A, NFATC1, SNRPG, CD63, CLDND1, SMIM24, TRAC, NDUFB6, COXFA4, BTBD9, PHB1, FABP5, GMFB, MRPL33, RANBP1, UQCRQ,
UQCRH, H2BC9, COX7A2, NOP14, PRPF19, CDK4, MCM7, MAGEF1, KREMEN2, ABRACL, SNRPF, AP4M1, H2AZ1, PPIF, DUSP4, LCP1, TUBA1B, USP11, MT-ND4, HS6ST1, NME2, PFDN2, NDUFA6, BIRC3, TNFRSF9,
POMP, POLR1F, PAICS, CHEK1, NDUFA1, TIMM8B, WIPF1, PIGF, CYCS, COX4I1, HSPE1, PIM3, DUSP23, RAN, RTKN2, KCNJ3, C11orf98, IL2RA, MMACHC, CHPF2, MT-CYB, YEATS4, SNRPE, COX6A1, LSM3,
ZFP36L1, CD83, B3GLCT, LSM5, GPM6A, APP, GSTP1, FOXK2, NCALD, EPB41L2, TCHP, TRAP1, DPY30, NDUFAF2, CENPU, XCL2, ARPC1B, TSTD1, MT-ND1, TXN, SINHCAFP3, MTATP6P1, MT-CO2, RPA3, MCM10,
EIPR1, ATP5ME, DTNB, TIMM8A, NDUFC1, FEN1, PPRC1, ALKBH2, DHFR, SLIRP, MDH1, GAR1, TAF9, ATAD3C, EGR1, GOLIM4, HSP90AA1, DAZAP1, ZFP41, MEF2C, C12orf75, HNRNPH3, POLR3K, ECH1, ENO1,
NDUFS5, PDGFA, CDC6, FDPS, PTP4A3, EWSR1, KIF7, RAB5IF, PRPS1, PHYKPL, NAB2, RCC2, HEPACAM, ATP5PF, LRRFIP1P1, POLR2F, HLA-A, TRDC, JARID2, ATP5MF, HCST, SRGN, TTF1, DCTD, DDX18,
TRMT6, IFT25, SNRPC, CRIPT, COX5A, SUMO3, PPP1R11, ZWINT, SEM1, CHCHD2, ADARB1, SMIM11B, DBI, STAT1, UCHL3, C21orf91, PTP4A1, MT-ND5, RPL36AL, TOMM6, GADD45G, SLC9D1, EBNA1BP2, SEC61G, RPN2,
COX17, CDK20, MYCBP, XCL1, MIF, RUMY4, YBX1, VAMP8, PDCD5, HNRNPA2B1, IRAK1, KNL1, PHF19, AHI1, NR4A1, NDUFB2, TCOF1, UNG, SHKBP1, PTPN7, PARK7, COA1, MAT2A, FAM149B1, MCM4,
CCND3, PCK2, EPHX2, ARF4, MRPS18C, DHX9, ATP5F1E, EIF2D, DIPK1C, NDUFAB1, SRSF1, PSME3, LTB, FGF23, MT2A, SHMT2, TXNDC17, HNRNPAB, LDHA, MT-ND3, PHC1, RP11-587D21.1, CENPW, ARHGAP19, PDIA6,
CD1A, NME1, ZNF302, NMNAT1, TRGC1, NUCLEOLIN, HMGB3, SOD1, MT-ATP6, SNRPA1, ATP5IF1, MAFF, DHRS7, IL32, GTF3C6, TYMS, PTRH1, AKR1B1, SIRAL1, COA3, IFI44L, GCSAM, MAP2K1, AK2, EIF1AXP1

Down-regulated or lower (250):
AC025335.1, SYT15, MDM4, GJC1, CD55, UBR5, CPEB3, ALPK1, PIK3R1, LY75, ITCH, BAZ2A, LINS1, EXOC1, CTD-3092A11.1, WDFY1, MAIP1, C6orf89, KPNA1, CCDC85C, PIP4P2, GRAMD4P3, TSPAN10, ARHGEF37, TSHR,
RAG2, MME, ZNF704, CASS4, GOLT1B, ARID4A, ZDHHC15, NAALADL2, BCL9, CLCC1, LMTK2, RBM27, HELB, CORT, CYP4B1, TRIM7, ABC7-42418200C9.1, ZNF16, PELI2, PIAS1, SUPV3L1, MAN2A1, PTAR1, ANKRD36, LEMD3,
YPEL5, KIAA1328, CILK1, RP11-288H12.3, LILRA2, CFAP157, RPTOR, CNOT4, FAM110C, MPI, NOS1, TECPR1, SEC31B, SP4, ASB18, BRD10, TAS2R12P, KANSL1, CDH23, CEP89, NUMB, TSPAN6, SPRTN, DNAAF11, MORC4,
SESN3, RP11-551L14.4, PIK3R2, UPP1, OXLD1, TMSB15B, GNB4, ZNF655, KDM7A, GLIPR1L2, MSI2, FAM131A, KLHL26, NIPAL3, CCSER2, ITPR2, TBC1D12, DCAF6, PML, SETD4, NOTCH3, MTERF2, CTNNB1, CD84, ZNF471,
MAP1A, MEFV, SOCS7, CDAN1, NME9, SLC38A4, AGAP5, NAV1, CISH, ZMYM4, GOLGA8B, PLCB2, GSTM1, CSRP2, CACNG8, SH2D3A, CCDC112, TMEM260, STOML1, SOX13, SLFN12L, AC073065.3, SLC25A23, GCKR, MOB3B,
ZNF790, USP53, ROBO1, TNFRSF19, TTC23, FBXO17, ID1, DUSP19, GTF2IP12, PTGIS, TNFAIP1, KPTN, TAOK3, NEIL1, ELMOD3, TCEA1P2, PLGLB1, ZBTB48, UGT2B15, APAF1, IL15RA, RAG1, ADA2, PEX1, MAK,
FAHD1, LRRC37A2, RP11-270M14.1, MCC, CTD-2542C24.2, SF3B1, ZKSCAN3, FSIP2, DGKZ, NDST3, PTPRD, AP000769.1, APLP1, XKR9, U47924.6, NKD1, HMBOX1, MTO1, BKGD, CREBRF, ALG10, SERTAD4, SRL, TCTN1, TMEM39A,
CCDC69, RPL21P119, CYP8B1, AC098614.2, GNG10, CABYR, GOLGA8R, EVA1A, ATP23, WSB1, AGAP4, TMEM266, CD4, SCN3A, MAP1LC3C, CRLF3, BNIP3, ZFYVE26, KPNA4, KCNG1, AKNAD1, GALNT4, TNF, AMT, MAN2B1,
SLC30A8, GYG2, RSPH10B2, FKBP10, ASB14, CKLF-CMTM1, CCL15, GAN, ZNF587, CMKLR2, KLF6, TTLL3, MED15P9, MCAM, PARP11, ARPP21, TMT1A, LTBR, STRC, RUNDC3B, GYG1, PTCRA, RP1-27O5.3, DYNC1LI2, AGAP7P,
RNF213, SARDH, SCN9A, ATF6B, SRCAP, KLHL33, FRA10AC1, SLC22A20P, CTD-3105H18.14, SPDYE16, WASHC4, ZNF543, CASP8, CFH, SLC39A10, RNFT2, KIAA1614, TMC6, ATP6AP1L, EXOG, DGCR5, FAM53B, BCL11B, RGPD1, ZNF467

Study: GSE151080
